Infertility Correcting Causing Arrest GSE158977 1
Mus musculus, Enrichr library RNAseq Automatic GEO Signatures Mouse

Study: GSE158977
Set type: genes differentially expressed between conditions of a GEO RNA-seq study

Up-regulated or higher (250):
Mgat4f, Jrk, Ptchd3, Kcnk6, Dio3, Alox15, Fras1, Ears2, Lzts2, Ar, Dclk2, Kirrel2, Gnrh1, Chchd2l2, Arid2, Nsmaf, Tgm7, Zfp873, Hnf1a, Vmn2r-ps54, Spo11, Nanos3, Gm4742, Ddx11, Rab36,
Cbx5, Setd1b, Lancl3, Ccdc6, Il20ra, Sox13, Ipcef1, Pde4c, Zfp462, Ano2, AC132444.6, Styx, Ptbp2, Gm15542, Gm3252, Slc6a9, Lef1, Cr2, Nrdc, Atp6-ps, Pnldc1, Gm42915, Cttnbp2, Neil2, Brwd3,
Aqp6, Vwc2, Ushbp1, Afap1l2, RP23-325D10.3, Serpini1, Glrx2, Agmo, Trim66, Srek1, Gm7645, Sall1, Slc16a5, Magea2, Ninl, Chac1, Sfrp2, Mphosph9, Slc4a4, 1700086D15Rik, Cdan1, Gm44578, Kif24, D7Ertd443e, Kcng3,
Sox3, Col13a1, Gabra2, Irs4, Zfp420, Unc13b, Gm9964, Adnp, Spata46, Mtcl1, Shisa7, Tafa5, Tex19.2, RP23-35L23.3, Rxrg, Dpep3, Rnf213, Gm6605, Gm43498, 4933412E24Rik, Gm8850, Twnk, Spock3, Gm26587, Arhgef15,
Srcap, Kif5a, Slc25a35, Glb1l3, Hnrnpr, Synm, Arhgef3, Alms1-ps2, Fbxo41, Elovl3, Hrk, Pou6f2, Prtg, Art5, Gabpb2, Gm16485, Dyrk1b, Rprd2, Esr1, Klf8, Fus, Slc16a14, Parp8, Pwwp4a, Erdr1x,
Rspo2, Map3k5, Lyg1, Apol7e, Zfp612, Qtgal, Nagpa, Zbtb46, Orai1, Slc2a4rg-ps, Dtna, Zfp553, Bmi1, Diras1, Gm13547, Map3k19, Abcd2, Efcab6, Abca12, Igsf5, Gm26571, H2-T24, Gm5464, Glns-ps1, mt-Cytb,
Saxo4, AC182748.3, Shank3, Cep152, Cntn1, Chrna4, Aff3, Bglap3, Slc1a4, Cd247, Cers6, Cxcl12, Dock7, Dab1, Nopchap1, Mfap3, 1700048O20Rik, Ell3, Gm4791, Slc25a45, Kcnc2, Pabpc4l, Abcc9, Erap1, Cimap3,
Abl2, Gm3052, Pnisr, Zbtb16, Acvr2b, Rbmyf2, Il22ra1, Stmn3, Tnfsf4, Togaram2, 1700024B05Rik, Otoa, Magea9, B930094E09Rik, Tdrd12, Gm7694, Gm28661, Gpatch8, Gm10563, Pla2g5, Sesn1, Zyg11a, Gm28043, Gm6228, Dio2,
Gm28437, Pag1, Gm6088, Echdc2, Gdf10, Fev, Myo19, E330034G19Rik, Six1, Chst7, Ptch1, Gm1110, Catsperg1, Epb42, Bmp3, Pkd2l1, Ptgir, Tdrd9, Gm42878, Dok6, Ccdc141, Hmgn5, 1700049L16Rik, Dmrtc1c2, Magea5,
Lhfpl2, Igf2bp3, Ogt, Tsr1, Daam2, Smco1, Bnc2, Gm6981, RP23-414I24.11, Plxnb1, Ddx55, Onecut1, Rbm12, Prodh2, Ctdsp1, Kcnh3, Zfp422-ps, Pla2g4b, Ankrd45, Chad, Nos1ap, Unkl, Reg2, Wdr81, Rab39a

Down-regulated or lower (250):
Galnt2, Trank1, Tfeb, P4ha1, Ccn2, Actn1, Accsl, Hoxa9, Ubr7, Selenon, Gli2, Fkbp9, Cers2, Cped1, Igsf10, Matn3, Fosb, Gm10163, Krt8, Gm6969, Mical2, Rpl31-ps9, Mpzl2, Rab11fip5, Grem2,
P4ha2, Anxa1, Tex11, Npc2, Junb, Cpne2, Vdac1, Eno2, Tcaf1, Capza1-ps1, Esx1, GM11027, Gm8730, Serpina3i, Crabp1, Gm20708, Tspan13, Dennd4b, Clca3a1, Gm15772, Phf2, Ass1, Tpi1, Arsi, Snta1,
Pard3, Hoxa7, Vgll3, Ttc7b, Sh3pxd2b, Syk, Myc, Adgrg3, Dusp8, Rpl35a-ps3, Coro2a, Csgalnact1, Hoxa5, Adra1b, Apol7b, Cox4i2, Csf1, Fez1, Rpl35a-ps6, Cryz, Hmgcs2, Pdlim1, Cldn11, Gmpr, Esyt1,
Ltbp4, Zyx, Adgrg1, Rpl34-ps1, Arhgef16, Slc2a10, Cavin2, Ddr1, Anxa3, Grb10, Armh4, Pcdhga10, Prkce, Clstn1, Vcp-rs, Rpl17-ps5, Gm8116, Nid1, Rps27, Rpl3-ps1, Foxs1, Gm12191, Tgfb1i1, Pml, Ltbp1,
Rpsa, Pf4, Adissp, Reg1, Stmn2, Synpr, Nt5c, Fmo3, Pcdh1, Tcl1, Phf19, Shisal2a, Rpl35a-ps2, Tubb6, Ankrd1, Eln, Pagr1a, Gm4366, Baiap2l1, Hspb2, Lrrk1, Ccl7, Slc52a3, Bzw2, Gsn,
GM20425, Lurap1l, Nfkbia, Msn, Gm9843, Gm10230, Pam, Dusp9, Pfn4, Pxylp1, Rps19-ps6, Cald1, Serpinb9b, Hspa1b, Fos, Rnaset2b, Wwc2, Pgk1, Lgals1, Hoxc6, Slc6a3, Mvb12b, Sez6, St14, Clstn3,
Decr1, Cebpd, Parva, Itga5, Vcan, Cnn2, Rhox4e, Aldh1a1, Steap2, Capn2, Tkt, Pcca, Rps7-ps3, Jdp2, Gm3650, Pld2, Pcdhgb6, Wwtr1, Rps18-ps5, Pros1, Jun, Tap2, Rps6kl1, Cox7a2l, Sigirr,
Lamb1, Pfkp, Gm4353, Nr2f2, Gap43, Igdcc4, Ier2, Adck1, Prrx1, Hoxa3, Rps4x, Septin8, Clic1, Epha3, Gask1b, Ppp2r5c, Cxcl2, Plxnd1, Zcchc24, Tcf7l1, Rps2-ps13, Capn1, Fhl2, Gpx8, Vrk2,
Aldoa, Zfp358, Pcdhgc3, Cxcl1, Anp32a, Tubb2a, Thbs1, Gm10243, Sema4d, Bhlhe40, Kpna2rt, Tmem121, Sytl1, Krt18, Epha2, Prkar1b, Phospho1, Syne3, Tpm2, Wnt7b, Casp8, Smim30, Myo1c, Glrx, Rpl39,
Gvin2, Rpl35a-ps4, Phldb2, Rhob, Tpt1, Ero1a, Mgat3, Anxa2, Mdfi, Sncb, Rbms3, S100a6, Hoxa11, Tuba1a, Samd14, Pabpc4, Ufsp2, Rps29, Shroom1, Gm15710, Fam131c, Sdc1, Btg2, Cox8c, Setbp1
